Organism: Homo sapiens
Source: Enrichr library RNAseq Automatic GEO Signatures Human
Set type: genes differentially expressed between conditions of a GEO RNA-seq study

Up-regulated or higher (250):
NSUN5, CDH3, CTC-451P13.1, SLC3A2, RAP1GAP2, GCNT4, SLC6A15, BMS1P2, TMEM215, PPP1R16B, H3P6, SCGB3A2, ATP1A3, RASGEF1A, VIM, PLIN3, RP11-80H18.3, PLAU, GTF2IP20, INHBE, ZNF736, DDAH1, H2BC12, DNER, CASP10,
ZSCAN2, COL25A1, SLC17A9, DPYS, DDB2, CHAC1, SLC7A3, MOV10, CSNK1E, CCDC141, ADAMTS1, VLDLR, SLC7A11, PGF, PARM1, BCKDK, PCK2, PRDM14, GAPDHS, SHC1, MT1X, TNFAIP2, COTL1, ATXN3, SLC1A5,
MYH2, TPTEP1, LCAT, CCN1, PIEZO1, BCAS3, GMPR, HLA-DRA, TLN1, RBM46, SESN2, COL1A1, LRRC20, SOCS3, RP11-2C24.9, RAC3, RNF26, QSOX1, PIPOX, TAGLN, GPX3, PHC1P1, PHC1, BAK1, PTPRN,
RASAL2, PLEKHO2, PGAP3, LAMC3, ALDH1L2, IQSEC2, CLDN15, LRRK1, RP11-96L14.7, PCDHB5, RP11-240B13.2, ZNF300P1, FASTKD4, CA8, LIPA, GEMIN4, PTPN23, RP5-850E9.3, RPL39L, H2BC11, ARHGAP1, KLHL21, PKD1P6, RP11-293I14.2, DHCR24,
TES, PRR11, TRAF4, ADGRE5, SLC66A1LP, RP11-577H5.5, AARS1, FLNB, SYNJ2, LDHD, A2ML1, FAR2P1, SLC35G2, KITLG, TYW3, UBOX5, ELAPOR2, IFITM2, UBE2S, MAP3K14, ULBP3, MUC3A, RP11-281O15.7, SHISA9, ITGA9,
LPL, NBEAL2, TNFSF9, BAX, ALG12, SPART, ABCC1, AGPAT1, HTR1A, CTC-575D19.1, SPATS2L, IQGAP3, SLFN12, SLC7A5, LMCD1, NOD1, ARHGEF5, CSPG5, RAB4B-EGLN2, TRIM26, CALB1, NRK, PDP1, SOHLH2, ABHD12B,
SQSTM1, SLC6A6, PANO1, ITIH5, BBS9, SLC7A1, SLC9A1, FAM86JP, TUBB2A, S100A10, SERPINE1, ARL11, MME, ENPP1, PCDHGB4, PIGO, DLC1, BET1L, OPRD1, GABRP, VWA3B, SYTL2, NBPF9, FN1, RHOF,
FHIP1A, HMOX1, ZNF511-PRAP1, SLC4A2, RP11-432B6.3, PKP2, GAL, POM121, FOXL2, AL078584.1, PDGFB, MIEF1, AEBP1, CCN2, TUBB6, ANXA2, MTFP1, RP11-353N4.5, AC012512.1, SLC12A4, DNMT3B, PDXK, SLC43A1, PFKP, CAD,
PCDHA10, IGHVII-30-43, TUBA8, CRIPTO, AC010547.9, RP11-761N21.2, LAMA2, RP11-77K12.1, HMGA1, HHLA1, TMEM178B, NEB, SHMT2, ITGB5, AGTRAP, FGF13, DACT1, WASH2P, PCDHB3, H2AC6, FZD7, CBX7, NADSYN1, SYDE1, URGCP-MRPS24,
AASS, INPP5D, NOCT, SREBF1, ARHGEF17, PCDHGA11, ETS1, RPAP1, KLHDC7A, BTBD8, EIF4EBP1, SOCS2, NLE1, TEAD4, ARID3B, PPRC1, SRPK3, CYP2S1, C13orf42, TMEM191C, ANKRD29, KLK13, SLC2A14, SH2B3, GDF3

Down-regulated or lower (250):
ACADSB, ADAM23, AKTIP, AMDHD1, ANKRD1, ANOS1, ANP32E, AP000275.65, AP1S2, ARHGAP36, ARL1, ARSD, ASPH, ATP1A2, ATP5MF, BASP1, BMF, BMS1P7, BRIP1, BST2, C1GALT1C1L, CA11, CA14, CA5BP1, CADM1,
CCDC177, CD99, CDH23, CDH6, CDH9, CFDP1, CHCHD2, CHD3, CITED2, CLK1, CNTNAP2, CRABP1, CRABP2, CTD-2132N18.3, CTD-2514C3.1, CTNNAL1, CTPS2, CTSV, CWC15, CYP26A1, DEK, DHX32, DMD, DNAJA1, DPP10,
DPP6, DYNLL1, DYRK3, EEF1B2P6, EIF1AX, EIF2S3, EML1, ENC1, EPHA4, ETV3L, FBXO5, FERMT2, FLRT3, FLVCR1, FOLR1, FRZB, FST, GAD1, GALNT7, GCNT1, GCSH, GKAP1, GOLGA6L4, GPC3, GREB1L,
GREM1, GRIK3, GYG2, H3-3A, HDHD2, HESX1, HMGB1, HMGB2, HMGN3, HNRNPA1, HNRNPA1P12, HNRNPA2B1, HNRNPA3, HNRNPDL, HNRNPH1, HNRNPH3, HNRNPR, HOMEZ, HPF1, HSPE1, ID4, IGDCC4, IGFBP3, IRX3, ITGA6,
KCNJ5, KIF21A, KLF3, KLHL14, KLHL4, LEF1, LGI1, LHX5, LIX1, LMO3, LRAT, LRIG1, LSM3, LUC7L3, MAP4K3, MARCKS, MEAF6, MIR1915HG, MOB3B, MSANTD3-TMEFF1, MTCO1P12, MTRNR2L11, MTRNR2L6, NAP1L1P1, NCOA6,
NDFIP1, NDUFA5, NEXN, NFE2L3, NINL, NKRF, NLGN4X, NPIPA3, NR1D2, NTF3, NUP54, OARD1, PAPLN, PAPPA, PAX8, PCDHGA10, PCDHGB6, PCMTD2, PCNX4, PDE7A, PFDN4, PHC2, PIR, PKDCC, PKNOX2,
PLS3, PNPLA4, POLR2K, PPIL3, PPIL4, PPP1R1B, PRTG, PSIP1, PSPC1, PTMA, PTMS, PUDP, PYGO1, RBBP7, RBIS, RBM25, RCN2, RGPD1, RGPD2, RHBDL3, RHOU, RND2, RP1-241P17.4, RP1-278E11.3, RP11-156P1.2,
RP11-371A22.1, RP11-544O24.2, RP11-641D5.1, RP11-756P10.3, RP4-612B15.2, RPL12P38, RPL17, RPL17P22, RPL36A, RPL41, RPS17, RPS23, RPS24, RPS25, RPS4X, RPS6KA3, SC5D, SCN8A, SCOC, SCUBE3, SDK2, SEC11A, SEMA6D, SENP6, SEPTIN6,
SESN3, SET, SFRP1, SFXN1, SHISA2, SIX3, SKIDA1, SLC15A2, SMARCA1, SMC3, SMN2, SMOC1, SNURF, SOAT1, SOX11, SOX2, SPAG1, SPATS2, SRP9P1, SRXN1, STOX1, STX7, STXBP3, SVOPL, SYAP1,
TCTN1, TNFRSF19, TP53I11, TSNAX, TXLNG, TYMS, UBE2D1, UBE2E1, UBE2H, USP3, VPS36, VWF, WFIKKN2, WLS, XG, ZBTB33, ZDBF2, ZDHHC21, ZEB2, ZFP30, ZNF326, ZNF337, ZNF514, ZNF763, ZRSR2

Set: Isogenic Wild-Type Heterozygous Pik3Ca-E418K GSE138161 1
Study: GSE138161
